Organism: Homo sapiens
Source: Enrichr library LINCS L1000 Chem Pert
Set type: genes differentially expressed after treatment with a drug or compound
Resource: https://clue.io/

Up-regulated or higher (85):
- AAK1 (AP2 associated kinase 1)
- ADAMTS8 (ADAM metallopeptidase with thrombospondin type 1 motif 8)
- ADAP1 (ArfGAP with dual PH domains 1)
- ADCY9 (adenylate cyclase 9)
- ADSL (adenylosuccinate lyase)
- AGO2 (argonaute RISC catalytic component 2)
- AKAP13 (A-kinase anchoring protein 13)
- ALDH9A1 (aldehyde dehydrogenase 9 family member A1)
- ALDOA (aldolase, fructose-bisphosphate A)
- ANKRD12 (ankyrin repeat domain 12)
- APOBEC3A (apolipoprotein B mRNA editing enzyme catalytic subunit 3A)
- ARHGAP19 (Rho GTPase activating protein 19)
- ARHGAP22 (Rho GTPase activating protein 22)
- ATF2 (activating transcription factor 2)
- ATP2B1 (ATPase plasma membrane Ca2+ transporting 1)
- ATP5F1D (ATP synthase F1 subunit delta)
- BET1 (Bet1 golgi vesicular membrane trafficking protein)
- BMAL1 (basic helix-loop-helix ARNT like 1)
- CA3 (carbonic anhydrase 3)
- CALD1 (caldesmon 1)
- CASP6 (caspase 6)
- CCNA2 (cyclin A2)
- CD40 (CD40 molecule)
- CD81 (CD81 molecule)
- CHMP4A (charged multivesicular body protein 4A)
- CLASP2 (cytoplasmic linker associated protein 2)
- CLCNKB (chloride voltage-gated channel Kb)
- CLN3 (CLN3 lysosomal/endosomal transmembrane protein, battenin)
- CRBN (cereblon)
- CREB1 (cAMP responsive element binding protein 1)
- CTRB2 (chymotrypsinogen B2)
- CYP1A2 (cytochrome P450 family 1 subfamily A member 2)
- CYP2A7P1 (cytochrome P450 family 2 subfamily A member 7 pseudogene 1)
- DCAF11 (DDB1 and CUL4 associated factor 11)
- DGCR6L (DiGeorge syndrome critical region gene 6 like)
- DPYSL4 (dihydropyrimidinase like 4)
- DYNC1LI2 (dynein cytoplasmic 1 light intermediate chain 2)
- EAPP (E2F associated phosphoprotein)
- EI24 (EI24 autophagy associated transmembrane protein)
- ELP4 (elongator acetyltransferase complex subunit 4)
- EP300 (EP300 lysine acetyltransferase)
- ERG28 (ergosterol biosynthesis 28 homolog)
- ETF1 (eukaryotic translation termination factor 1)
- ETV2 (ETS variant transcription factor 2)
- FERMT2 (FERM domain containing kindlin 2)
- FOXC2 (forkhead box C2)
- FRS2 (fibroblast growth factor receptor substrate 2)
- FUBP1 (far upstream element binding protein 1)
- FZD3 (frizzled class receptor 3)
- GNL3L (G protein nucleolar 3 like)
- HNRNPM (heterogeneous nuclear ribonucleoprotein M)
- HTR3A (5-hydroxytryptamine receptor 3A)
- HUNK (hormonally up-regulated Neu-associated kinase)
- HUS1 (HUS1 checkpoint clamp component)
- ICOS (inducible T cell costimulator)
- IDH1 (isocitrate dehydrogenase (NADP(+)) 1)
- IDH2 (isocitrate dehydrogenase (NADP(+)) 2)
- IGHM (immunoglobulin heavy constant mu)
- INPP5B (inositol polyphosphate-5-phosphatase B)
- ITPR1 (inositol 1,4,5-trisphosphate receptor type 1)
- KATNA1 (katanin catalytic subunit A1)
- KCND3 (potassium voltage-gated channel subfamily D member 3)
- KIF15 (kinesin family member 15)
- KLHL27 (kelch like family member 27)
- L1CAM (L1 cell adhesion molecule)
- LMO4 (LIM domain only 4)
- LOC100170939
- MAT2A (methionine adenosyltransferase 2A)
- METTL4 (methyltransferase 4, N6-adenosine)
- MLNR (motilin receptor)
- MPP3 (MAGUK p55 scaffold protein 3)
- MRM1 (mitochondrial rRNA methyltransferase 1)
- NOC2L (NOC2 like nucleolar associated transcriptional repressor)
- NOL3 (nucleolar protein 3)
- NPRL3 (NPR3 like, GATOR1 complex subunit)
- OASL (2'-5'-oligoadenylate synthetase like)
- RPAP1 (RNA polymerase II associated protein 1)
- SLC25A46 (solute carrier family 25 member 46)
- SOS2 (SOS Ras/Rho guanine nucleotide exchange factor 2)
- SYNRG (synergin gamma)
- TAOK2 (TAO kinase 2)
- TBX10 (T-box transcription factor 10)
- TCP10L3 (t-complex 10 like 3 (pseudogene))
- TGFBR2 (transforming growth factor beta receptor 2)
- ZWILCH (zwilch kinetochore protein)

Down-regulated or lower (118):
CASP2 SNCA CETN3 EED SATB1 ALOX12B GABPB1 FOLH1 ARHGAP25 RBM15B HLA-DMA BCL6 ARF1 ZRSR2 ACRV1 E2F4 CADM3 FIRRM ANKHD1 DAXX PRKACA RRP8 ANKRD36BP2 ATG2B EPS8L2
TOR1A RAI14 ALAD SH3BP5 DDX6 ADCY10 ATP6V1D EIF1B ANKLE2 ADSS2 CD86 CHI3L1 TSPAN4 ELP5 SHLD2 GATA3 GGA1 MRPS2 ZNF84 GFRA3 ZNF93 TUBB6 ZNHIT1 ASXL1 CYB561D2
IL1B ADCK2 KIF14 FKBP4 NPBWR2 UBE3B ESRRA THAP11 GABRG2 ASRGL1 ZYX PMP22 FIP1L1 BID HGFAC EPS8 FTCD ASAP3 CD7 ABLIM1 CIB2 APEH ZZEF1 GNAS EIF4E2
TNIP1 GFI1B QTMAN LAGE3 ARID5A FAM149B1 CHD7 CIITA NOP14-AS1 CALML5 CCT5 PDLIM1 ZNF839 STAT5B GUCY1A2 CHFR DUSP3 ASB1 ASGR1 ADCY2 GART FBN1 ZNRF4 ATP2C1 GDF2
ACTG1 GBP1 ASS1 EIF2AK1 CISD1 LINC01565 ZSCAN16 ASPH ADA2 ZSCAN12 DEGS1 FGF18 CNGB3 GMIP GABRR2 COASY ADAM5 GAD1

Set: CPC013 A549 24H-hy-10992-10.0
